# Benztropine (mesylate)_C-33 A

Organism: Homo sapiens
Source: Harmonizome dataset Tahoe Therapeutics Tahoe 100M Perturbation Atlas
Set type: drug perturbation
Association: gene-drug perturbation associations by differential expression of gene following drug perturbation
Measurement: gene expression by RNA-seq

Benztropine (mesylate) perturbation in C-33 A cell line (Tahoe Therapeutics)

Increased expression (100):
RAD51B, ERBB4, SEMA3D, ADGRG6, RBPJ, SLIT2, TENM3, TOX, KMT2C, COL5A2, PABPC1, CADM2, ERO1A, SOX5, JMJD1C, LRBA, NR4A3, ZNF608, EIF4G2, DST, DNAJC1, EGLN1, SLC2A3, NUP58, HHIP,
TTC3, ZNF292, AUTS2, ARB2A, GRID2, EFNA5, GBE1, APBB2, STAT1, ERC1, HELZ, ARID2, P4HA1, NPAS3, BNIP3, EEF2, RAPGEF2, CDH18, ADAR, NFIA, NFAT5, ZFP36L1, FOXO3, QKI, ZFAND3,
PTK2, B2M, EEF1A1, P4HB, PDK3, SLF1, UBE2E2, TTC28, TANC2, RAP1B, USP9X, MAML3, PHLPP1, UBA6, ZEB1, ASCC3, RBFOX2, DOCK3, NCOR1, KMT2E, USP34, MLLT10, PHIP, KIAA1958, TPD52,
NALF1, RERE, ELF2, EXOC6B, MAP3K14, SYNE2, PARD3, VEGFC, BRWD3, SRPK2, GPHN, OGA, STRN3, BNIP3L, SETD5, H1-0, ARFGEF3, WAC, SSBP2, FBXO11, VPS13B, FAT1, HNRNPA1, TET2, CDC73

Decreased expression (100):
SCD, NEBL, HSP90AA1, TMSB10, CTNNA2, HSPD1, RPLP1, CENPF, CTNNA3, HSP90AB1, ACTG1, RPS24, BACH2, HSP90B1, HSPA5, HMGA1, TRIO, VDAC1, PRKDC, LARS1, RPS21, PTMA, GAPDH, RPL9, HNRNPD,
CCT6A, MKI67, UBTF, MTHFD1L, GNB1, ATP11A, CAVIN1, RSL1D1, RPL34, HNRNPH1, RPS28, MAP4, RPLP2, NEDD4, OSBPL10, TBCA, RPS6, PA2G4, HNRNPAB, BLTP2, CSE1L, DNAJA1, PRKAR1B, NT5C2, TOM1L2,
RPS27A, SMG1, IARS1, IMMP2L, AGPAT3, RPLP0, RBM28, FBL, APTX, SRSF1, NASP, TPM4, ANKHD1, CDV3, ILF3, ANP32E, PSMD2, CALM2, INA, ZNF33A, BRCA1, SRSF9, ZMYND8, TBC1D5, ZNF770,
ZNF33B, BRI3BP, ARFGEF2, STARD7, ANKRD1, THBS1, MRFAP1, APOLD1, TIA1, RPS20, ST13, EIF5B, ULK4, HNRNPU, ANKRD33B, AEBP2, HMGB1, METTL16, MTREX, BRCA2, PABPC4, PARK7, DDX46, KIAA1671, RPL38
